Set: PTK7 KNOCKDOWN HUMAN GSE50138 SAMPLE 1955
Species: Homo sapiens
Database: KEA3, kinase perturbations GEO library
Content: genes that change after a single kinase is perturbed (GEO study)

Genes (355):
NREP, TERF1, ZNHIT6, TM4SF18, SATB1, HOXC5, R3HDM1, DSC2, NOL9, ATG10, KDELR3, SPAST, IFT70B, ZHX1-C8orf76, PDHB, SLC40A1, GPR137B, FERRY3, C22orf46P, LIN7C, H2BC12, DDHD2, OASL, CEP162, PCCB,
FAM114A2, PKD1P1, SERPINH1, TNFSF10, FDPS, CREB3L1, ATXN7L3, CDH7, RAPGEF2, DUS1L, ITGB8, NOA1, DIXDC1, TEX9, CHMP3, CFAP418, BLOC1S5-TXNDC5, SNX12, SVIP, TOPORS, USP25, UBXN2B, IFI44L, ZMAT2, RNF157,
FANCI, NUP160, CIZ1, SNORA70, ST3GAL6, VPS52, PLEKHG1, TMT1A, B4GALT6, CPM, UBLCP1, KDM2B, WDR45, SLC27A2, ST6GAL1, SERINC5, SNAP29, MINDY2, PGAP2, OR8G1, PPP3CA, FIRRM, GATM, SRP72, AGO1,
CDK6, AP1S3, TESK2, KRCC1, ANK2, NFIA, ZMYM5, DRAM1, ROCK2, HACL1, XPO4, TMTC4, ABRACL, C6orf47, MBTD1, IKZF2, EIF6, SLC25A10, GPD2, ALDH3B2, EXTL2, TAF5L, AXL, CCNG1, TRIM13,
APEX1, CHCHD4, SGPL1, CYP2C8, RAB1C, MBNL1, RMND5A, KIAA0319L, ENAH, ABCA11P, IL1R1, SFXN2, PGLS, HOXA2, ZMAT1, GYS1, SUSD1, COIL, FRG1, PPP1R9A, BCKDK, MIB1, PASD1, XPNPEP1, PTK7,
EIF5A2, MAP1B, ESYT1, ATP8A1, DUT, ZMYND11, FRG1BP, CPE, TLCD4, KBTBD7, KIT, PAIP1, DNAJC28, LAMTOR2, CHD1L, MBNL3, RNASE10, ELMOD1, PBX2, PPIL1, NHP2, GGCX, SIMC1, CTDSPL, AGBL2,
ZC3HAV1L, H2AC14, MEIOC, OTUD6B, IQCB1, USF3, MUC1, RTF1, DCAF4, ELP1, ATF7, PATJ, SRD5A3, BRCA1, ST6GALNAC2, FYCO1, CNTRL, CALD1, MAN1A2, PCDH19, ZNF514, SLC30A1, SGPP2, TRMT6, MDM2,
AAR2, ANKRD52, STK38, PIGB, TUBGCP3, POGLUT3, RAD51, MBOAT1, NBPF12, SLAIN1, AOAH, NCOA1, TAF15, TNFRSF21, TSGA13, PHF11, MYO5C, RNF10, IFITM10, LRRC28, CCDC47, ITPRIPL2, TMEM214, ATG14, COPS2,
SMPD2, MIRLET7A2, IFIT2, LMNB1, LRRIQ1, SLC24A1, AKTIP, RABGAP1L, HAT1, PCP4L1, PCDHA6, CATSPER2P1, GALNT1, DICER1, TLCD3A, ELOA, UPF2, CCDC34, CRIPT, NARF, GPR160, EYA3, ZFP69B, REPS2, WEE1,
IFIT3, REV3L, TP53I3, NKX2-1, FXYD3, ADA, TMBIM4, SPECC1L, DCUN1D4, PLEKHA1, MED12, NAALADL2, SPG21, GOLGB1, FAM117B, SAMD15, AAGAB, SOX2, RBPJ, TLCD1, SHQ1, DDX60, AFG1L, THNSL1, PCGF6,
HSD17B6, SAMD12, KIF3B, SLC35G1, NKAP, HDGFL3, SMARCC2, BMPR1A, NCAPG2, ABR, NEFH, PLPP3, PIGK, NUCLEOLIN, CYP1B1, FPGT-TNNI3K, CEACAM5, UBE2MP1, IMPA2, RETREG2, EPB41L4A, SEPTIN11, STK33, NAA60, CDS1,
SLC35B2, CLASP2, PHF3, LOC100049716, ARNT, TMEM184C, SUMF1, GBE1, CEP19, TCTA, FCHO2, ARL2, CHM, C2orf15, AP4E1, SMAD1, C7orf25, HCP5, FBXO21, DIAPH1, AGO4, SDAD1, SLC16A9, HSD17B12, IKZF4,
BTBD1, PLPP6, INTS9, TRIM44, HIPK3, SLC16A13, RAP2A, TSPAN31, OTUD4, SLU7, TMPO, ZNF594, SDC3, FAR2P1, MYO3A, FGF1, ZFP90, LZTFL1, PIK3CB, FRA10AC1, PPP1R2, GID8, CTNNA1, YARS1, STYX,
SLC9A7, HIPK2, CTR9, RAB1B, GBP2, ICMT, CTBP1-DT, MOB1B, LONRF1, DTWD2, HMBS, KDM1B, POMK, GSKIP, TBC1D5, GAPVD1, GNAL, IFI44, MARK2, USP12, FNTB, MOV10, YAF2, NDUFB10, RNF38,
HDDC2, ELMO2, GPT2, MFSD6, PSME3IP1
